BRD-A70155556_NP-001236_A549_6.0_h_40.0_um
Homo sapiens, Harmonizome dataset LINCS L1000 CMAP Signatures of Differentially Expressed Genes for Small Molecules

Set type: small molecule perturbation
Association: gene-small molecule associations by differential expression of gene following small molecule perturbation
Measurement: gene expression by L1000 assay

Increased expression (37):
- 1060P11.3
- ADH1B (alcohol dehydrogenase 1B (class I), beta polypeptide)
- ANK2 (ankyrin 2)
- AQP1 (aquaporin 1 (Colton blood group))
- ASNS (asparagine synthetase (glutamine-hydrolyzing))
- CCL18 (C-C motif chemokine ligand 18)
- CD24 (CD24 molecule)
- CLEC2B (C-type lectin domain family 2 member B)
- CMAHP (cytidine monophospho-N-acetylneuraminic acid hydroxylase, pseudogene)
- DCLK1 (doublecortin like kinase 1)
- DCN (decorin)
- DDIT4 (DNA damage inducible transcript 4)
- EFS (embryonal Fyn-associated substrate)
- GPM6B (glycoprotein M6B)
- GREM1 (gremlin 1, DAN family BMP antagonist)
- GSTA1 (glutathione S-transferase alpha 1)
- HDDC2 (HD domain containing 2)
- HERPUD1 (homocysteine inducible ER protein with ubiquitin like domain 1)
- HMOX1 (heme oxygenase 1)
- HSPA1A (heat shock protein family A (Hsp70) member 1A)
- JUN (Jun proto-oncogene, AP-1 transcription factor subunit)
- MAN1A1 (mannosidase alpha class 1A member 1)
- MMP12 (matrix metallopeptidase 12)
- NUPR1 (nuclear protein 1, transcriptional regulator)
- OSBPL10 (oxysterol binding protein like 10)
- P2RY14 (purinergic receptor P2Y14)
- PERP (p53 apoptosis effector related to PMP22)
- PLAGL1 (PLAG1 like zinc finger 1)
- PTGS2 (prostaglandin-endoperoxide synthase 2)
- RAP1GAP (RAP1 GTPase activating protein)
- SERPINB5 (serpin family B member 5)
- SFN (stratifin)
- SNAI2 (snail family transcriptional repressor 2)
- SPARCL1 (SPARC like 1)
- TGFBR3 (transforming growth factor beta receptor 3)
- TRIB3 (tribbles pseudokinase 3)
- TSC22D3 (TSC22 domain family member 3)

Decreased expression (21):
- CAST (calpastatin)
- RPL37A (ribosomal protein L37a)
- LYPD1 (LY6/PLAUR domain containing 1)
- CD14 (CD14 molecule)
- GADD45B (growth arrest and DNA damage inducible beta)
- LTBP3 (latent transforming growth factor beta binding protein 3)
- CCND1 (cyclin D1)
- CDCA4 (cell division cycle associated 4)
- CLEC11A (C-type lectin domain containing 11A)
- NFKBIA (NFKB inhibitor alpha)
- ITM2C (integral membrane protein 2C)
- LOXL2 (lysyl oxidase like 2)
- PLAUR (plasminogen activator, urokinase receptor)
- SORL1 (sortilin related receptor 1)
- ACTN1 (actinin alpha 1)
- CCL2 (C-C motif chemokine ligand 2)
- CDH2 (cadherin 2)
- IRS2 (insulin receptor substrate 2)
- RELB (RELB proto-oncogene, NF-kB subunit)
- DKK1 (dickkopf Wnt signaling pathway inhibitor 1)
- MYBPC1 (myosin binding protein C1)
